Organism: Mus musculus
Source: Enrichr library RummaGEO DrugPerturbations 2025
Set type: genes differentially expressed after treatment with a drug or compound
Resource: https://rummageo.com/

Up-regulated or higher (1131):
Abcd2, Abcg1, Abhd8, Ablim1, Acta2, Actn1, Adam12, Adamts7, Adap1, Adgb, Adrb3, Afp, Agpat1, Ahnak, Ahnak2, Aif1, Ajuba, Ak7, Aldh3b1, Alg10, Alox5ap, Alpi, Amn, Anapc4, Angel2,
Ankra2, Ankrd10, Ankrd40, Ankrd55, Ano10, Anxa2, Anxa3, Anxa4, Anxa5, Anxa9, Aoc3, Ap1s1, Ap1s2, Ap2m1, Ap3m2, Ap3s1, Ap5m1, Apbb1ip, Apcs, Hap1, Apoa4, Apoc2, Aprt, Arap1, Arb2a,
Arhgap15, Arhgap19, Arhgap22, Arhgap28, Arhgap30, Arhgap45, Arhgap9, Arhgdib, Arhgef16, Arhgef19, Arhgef2, Arhgef25, Arhgef40, Arhgef6, Arl11, Arl4c, Armc2, Arpc1a, Arpc1b, Arpc5, Arrb2, Arrdc1, Dok1, Asah1, Asap3,
Asic1, Asrgl1, Atox1, Atp10b, Atp13a2, Atp5if1, Atp6v0a4, Atp6v0e2, Atp6v1g2, Atp8b1, Atpsckmt, Atxn3, Avpi1, Axl, B3galnt1, B3galnt2, B4galnt2, B4galt2, B4galt6, B4galt7, B9d1, Bad, Baiap2l2, Bak1, Banp,
Basp1, Batf3, Bbip1, Bbln, Bcat2, Bcdin3d, Bckdk, Bend6, Bhlha15, Bhlhe22, Birc2, Bivm, Bloc1s2, Brca1, Brd3, Bsn, Btbd6, Btk, C1qa, C1qb, C1qc, C3ar1, Cacfd1, Cacnb3, Cald1,
Calhm6, Camk1, Camkk1, Camkk2, Capg, Capn10, Capn5, Capns1, Card9, Caskin2, Castor2, Cav2, Cavin1, Cbr1, Ccdc106, Ccdc122, Ccdc125, Ccdc14, Ccdc148, Ccdc181, Ccdc191, Ccdc32, Ccdc40, Ccdc61, Ccdc66,
Ccdc87, Ccdc88b, Ccdc92b, Cchcr1, Ccnd3, Ccng1, Ccnq, Ccr2, Cd151, Cd180, Cd302, Cd320, Cd44, Cd48, Cd52, Cd53, Cd63, Cd72, Cd84, Cd9, Cda, Cdh17, Cdhr2, Cdin1, Cdk2ap2,
Cdk4, Cdk6, Cdkl3, Cdpf1, Cenpo, Cenps, Cenpw, Cep152, Cep162, Cep19, Cep55, Cep57l1, Cep68, Cfap44, Cfap47, Cfap74, Cflar, Cfp, Cgn, Chml, Chmp4c, Ciao2a, Cibar1, Cish, Ciz1,
Ckb, Cks2, Cldn1, Cldn18, Cldn2, Cldn3, Cldn5, Clec12a, Clhc1, Clic1, Clip2, Cmtm7, Ccr4, Col17a1, Col1a1, Col1a2, Col22a1, Col3a1, Col5a1, Col5a2, Col6a1, Col6a3, Colgalt1, Coro1a, Cpe,
Cptp, Cpxm1, Crb3, Creb1, Crocc, Crtac1, Cry1, Crym, Cryzl1, Csk, Cstb, Cstf3, Ctbp2, Ctc1, Ctsc, Ctsd, Ctss, Cul7, Cxcl14, Cxcl16, Cyb561, Cyb561a3, Cyba, Cybc1, Cyp17a1,
Ahrr, CYP21A2, Cyp39a1, Cyth4, Dact3, Dbndd2, Dcaf17, Dcaf4, Dclre1a, Ddx17, Ddx25, Depdc1a, Derl3, Det1, Dhx57, Dipk1a, Dkk3, Dlg3, Dll4, Dlx4, Dmpk, Dnaaf3, Dnajc1, Dnajc22, Dnajc24,
Dnase1l1, Dnmt1, Dnpep, Dock11, Dok2, Dpep2, Dpf1, Dph6, Dqx1, Drc2, Dtx3, Dusp18, Dynll1, DYNLT2, Ecscr, Eda2r, Ednra, Eef1akmt2, Efcab5, Efhc1, Efs, Ehbp1l1, Ehd1, Ehd2, Eid2b,
Eif5a2, Elovl1, Eme1, Eml2, Emp2, Emp3, Engase, Enkd1, Enkur, Entpd7, Epdr1, Ephb4, Eps8, Ereg, Erlin2, Esr1, Etfbkmt, Eva1b, Evi2a, Evl, Exo5, Exoc3l2, Exosc8, Faap20, Fabp7,
Fam131a, Fam167b, Fam171a2, Fam174b, Fam20c, Fam216a, Fam234b, Fam241b, Fam3a, Fancg, Fbh1, Fblim1, Fbxl14, Fbxl19, Fbxl8, Fbxo2, Fbxo45, Fbxw9, Fcer1g, FCGR1A, Fermt1, Fgd1, Fgf2, Fgl1, Fgl2,
Fhl2, Fhl3, Fkbp11, Fkbp1a, Fkbpl, Flot1, Flywch2, Fmnl3, Fmo1, Fmo4, Fndc10, Foxa1, Foxp2, Fpr2, Fra10ac1, Frem1, Frs3, Fundc1, Fut4, Fut7, Fut8, Fxyd1, Fxyd5, Fzr1, Gal3st1,
Galk1, Galns, Galnt6, Gatd1, Gcnt1, Gfra4, Ggh, Ggta1, Ghrhr, Gins2, Gipc2, Gjb3, Glb1, Gltp, Gmcl1, Gmds, Gmip, Gmnn, Gng2, Gng5, Gngt2, Gnpda2, Golga1, Gpc2, Gpnmb,
Gpx3, Gpx7, Gpx8, Gramd1a, Gramd1b, Grhl3, Grk3, Grm5, Gskip, Gtf2h4, Gtf3a, Gtpbp3, Gys1, H2ac25, Hacd4, Hacl1, Hck, Hcst, Hdac8, Hdac9, Hdx, Hexim2, Heyl, Hic1, Hjurp,
Hmces, Hmgn3, Hnf1b, Hnrnpm, Hnrnpr, Hoxb2, Hoxb4, Hoxc4, Hpgds, Hrct1, Hrh1, Hs2st1, Hsbp1l1, Hsf2bp, Hspa4l, Hspb2, Htatip2, Htra3, Hunk, Ica1l, Id4, Ift122, Ift22, Ift54, Ift74,
Ift81, Igfbp3, Igip, Igsf8, Ihh, Ikbke, Il10rb, Il18bp, Il7, Inf2, Inka2, Inpp5e, Inppl1, Ints11, Ints3, Iqcc, Iqgap1, Irag1, Irf2bp1, Irf5, Irx5, Isg15, Ism2, Isyna1, Itga3,
Itga5, Itih3, Itih5, Izumo4, Jakmip3, Jdp2, Jph3, Jph4, Jrkl, Kank2, Kat2a, Elk3, Mpp1, Kif3a, Kif3c, Kitl, Klhl25, Klhl6, Klhl8, Kmt5a, Kmt5c, Kng1, Krcc1, Kyat1, Lacc1,
Laptm5, Ldaf1, Lgals1, Lgals3, Lgi3, Lgmn, Lhx6, Lin37, Lipt2, Lix1l, Lmbr1, Lmna, Lmod1, LOC728743, Lonrf2, Loxl1, Loxl3, Lpcat1, Lpp, Lpxn, Lratd2, Lrfn3, Lrrc2, Lrrc25, Lrrc45,
Lrrc4c, Lrrc66, Lrrcc1, Lrtm2, Lrwd1, Lsm2, Ltbp3, Luc7l3, Ly6d, Ly6k, Ly75, Ly86, Lyrm9, Lztr1, Mab21l4, Maged2, Mageh1, Mal2, Manba, Maoa, Map9, Mapk3, Mapk7, Mapkapk3, Marveld1,
Marveld2, Matn2, Maz, Mblac1, Mcub, Mecom, Mep1a, Metrnl, Mettl15, Mettl21a, Mex3a, Mex3d, Mfap2, Mfap3, Mfge8, Mfsd12, Mgst2, Mgst3, Miox, Mlkl, Mllt3, Mmp11, Mmp14, Mmp27, Mmp7,
Mob3a, Mogat2, Mov10, Mpg, Mpped2, Mrpl3, Ms4a5, Msantd2, Msr1, Mta3, Psap, Mtfmt, Mthfd2l, Mtmr11, Mxra8, Myct1, Myo18b, Myo1f, Myo7b, Myo9a, Myof, Myoz1, Mypop, Myzap, N4bp3,
Nadsyn1, Nags, Nav1, Nbdy, Ncf1, Nck2, Nde1, Necap2, Nek1, Nelfb, Neurl1a, Nfatc4, Nfkb2, Ngef, Nhej1, Nipa1, Nipal3, Nkain1, Nkiras2, Nkx3-1, Nlk, Nodal, Nol4l, Nox1, Npdc1,
Npepps, Nphp1, Nqo1, Nr1i3, Nrip2, Nt5c3b, Nt5m, Ntpcr, Nts, Nucb2, Nup210l, Nup62, Nxn, Nxt1, Oaz2, Ocln, Odf4, Ogt, Olfml2b, Or10j5, Or14j1, OR7C2, Orai1, Orai3, Osbpl3,
P2ry12, P2ry13, P2ry6, Pabpn1, Pacc1, Pacrg, Pacsin3, Pafah1b3, Panx1, Paqr4, Pard6b, Parm1, Parp11, Parp16, Pars2, Parvg, Pask, Pbx2, Pbxip1, Pde3b, Pde4a, Pde6c, Pde6d, Pdia5, Pdik1l,
Pdlim2, Pdlim4, Pea15a, Per3, Perm1, Pfas, Pfkfb1, Pgbd1, Pgk1, Phactr2, Pheta1, Phf19, Phlda2, Phlda3, Phldb1, Phldb2, Phldb3, Pias3, Pidd1, Pigu, Pik3c2b, Pik3r5, Pilra, Pip4k2a, Pitpnm3,
Pkib, Pkig, Pkm, Pak1, Pla2g4c, Pld1, Pld2, Pld3, Pld4, Plekha4, Plet1, Plgrkt, Plin3, Plp2, Plpp2, Plpp5, Plscr3, Plxnb1, Plxnd1, Pnma8b, Pnn, Pofut1, Poglut1, Poglut2, Pold3,
Pold4, Polm, Polr2h, Pomgnt2, Popdc3, Pou2af3, Pou6f1, Ppcdc, Ppif, Ppm1k, Ppp1r14b, Ppp1r18, Ppp1r36, Ppp1r9b, Ppt1, Ppt2, Prcp, Prdm10, Prdm6, Prickle2, Prkab1, Prkcd, Prmt2, Procr, Proser2,
Proser3, Prr12, Prss8, Pspn, Psrc1, Ptcd2, Ptgir, Ptk7, Ptpro, Ptrh1, Pura, Pus3, Pwwp2a, Pwwp2b, Pwwp3a, Pxylp1, Pygb, Rab23, Rab34, Rab3b, Rab3d, RABL2B, Rac2, Rad50, Rad51b,
Rad52, Radx, Rangrf, Rap1gap, Rap2b, Rap2c, Rasa4, Rasgrp4, Rasl10b, Rassf6, Rassf7, Rbfox2, Rbis, Rbm43, Rbp1, Rcan3, Rdh11, Reep1, Reep4, Relb, Repin1, Rexo4, Rftn1, Rfx5, Rgl2,
Rgs19, Rgs7bp, Rhno1, Rhog, Rhpn1, Rimklb, Rims3, Rita1, Rnaseh2a, Rnaseh2b, Rnd2, Rnf141, Rnf157, Rnf183, Rnf34, Rnh1, Rogdi, Rorc, Rpap3, Rpgr, Rpgrip1l, Rpl29, Rpp38, Rps6ka1, Rpusd1,
Rpusd4, Rras, Rtkn, Rtl6, Rtn3, Rtn4rl1, Rttn, Rubcn, S100a10, S100a11, S100a6, Sack1a, Sall1, Samd1, Samd10, Samd14, Samd5, Scamp4, Scn1b, Scn7a, Scube1, Sdf2l1, Sec11a, Sec14l1, Sec22a,
Septin2, Septin4, Septin9, Serinc2, Sertad3, Aig1, Sfi1, Sfxn3, Sgsm1, Sh2d3c, Sh3bgrl3, Sh3bp5, Shc2, Sike1, Sirpa, Sirt6, Siva1, Six5, Slc11a1, Slc16a12, Slc16a7, Slc17a1, Slc17a9, Slc18a1, Slc18b1,
Slc1a5, Slc22a17, Slc24a3, Slc25a35, Slc25a36, Slc25a4, Slc27a3, Slc29a1, Slc31a2, Slc35b2, Slc35c1, Slc38a1, Slc39a13, Slc39a5, Slc3a1, Slc43a1, Slc44a3, Slc49a3, Slc6a6, Slc7a4, Slc9a5, Sltm, Smim15, Smim3, Smim33,
Smoc2, Smpd3, Smpdl3b, Smyd2, Sntb1, Snx1, Snx33, Snx6, Socs5, Sox4, Sparc, Spata6, Spats2, Spats2l, Speg, Spi1, Spice1, Spmip3, Spns2, Spopl, Sppl2b, Sptssa, Src, Srcin1, Srd5a2,
Add1, Srsf9, Ssbp4, Ssh3, Sstr3, St14, St3gal2, St6galnac4, St8sia4, Steap2, Rp2, Stk38, Strip1, Stx2, Susd3, Swsap1, Sycp2l, Syt14, Tada2a, Taf1c, Taf6, Tagap, Tagln2, Tapbpl, Tardbp,
Tasl, Tbc1d13, Tbc1d9, Tbkbp1, Tbx20, Tbxas1, Tcaf1, Tchp, Tcirg1, Tedc2, Tekt2, Tekt5, Telo2, Polk, Tent4a, Terf1, Tfeb, Tfrc, Tgfb1, Tgfb2, Tgm1, Thap3, Thbs3, Them6, Thnsl1, Thyn1,
Tia1, Ticam2, Timm21, Timp1, Tjp2, Tlcd3a, Tle6, Tlnrd1, Tlr1, Tlr6, Tlr9, Tm6sf1, Tm6sf2, Tmc6, Tmed3, Tmem106a, Tmem108, Tmem129, Tmem138, Tmem164, Tmem165, Tmem170, Tmem179b, Tmem184c, Tmem190,
Tmem237, Tmem25, Tmem263, Tmem268, Tmem273, Tmem41a, Tmem43, Tmem45a, Tmem51, Tmem53, Tmem60, Tmem86a, Tmem9b, Tmsb10, Tmsb4x, Tnc, Tnfaip2, Tnfaip8, Tnfrsf10b, Tnfrsf11a, Tnfrsf21, Tnfsf12, Tor4a, Tpcn2, Tpd52,
Tpd52l2, Tpi1, Tpm1, Tpra1, Tradd, Tram1, Trappc14, Trem2, Treml2, Trim56, Triobp, Trip10, Trmt1l, Trmt44, Trp53i11, Trp53rkb, Trpc3, Trpm4, Trpm6, Trpv2, Tsen54, Tspan15, Tspan17, Tspan4, Tspan7,
Tspan9, Tssc4, Ttc12, Ttc14, Ttc5, Ttc8, Ttc9c, Ttll12, Ttyh3, Twf2, Twist1, Txndc5, Tyrobp, Uap1l1, Ubd, Ube2d1, Ubqln4, Ubxn2b, Ulk3, Unc119, Unc13b, Unc93b1, Upf3b, Usp35, Vamp4,
Vasp, Vcan, Vegfc, Vill, Vim, Vma12, Vps26c, Vsig10, Vwa5b1, Wdr86, Wfdc3, Wnt5b, Wrap73, Ywhah, Yy2, Zbtb12, Zbtb37, Zbtb4, Zbtb40, Zbtb45, Zbtb8a, Zbtb8b, Zdhhc15, Zdhhc16, Zdhhc18,
Zfp14, Zfp207, Zfp219, Zfp260, Zfp28, Zfp329, Zfp341, Zfp385a, Zfp414, Zfp512, Zfp57, Zfp661, Zfp865, Zfp90, Zfr2, Zfyve1, Zkscan7, Zmym1, Zmym3, Zmynd10, ZNF213, ZNF248, ZNF3, ZNF324, ZNF35,
ZNF444, ZNF566, ZNF7, Zranb2, Zswim9

Set: GSE169155 5 V 4 ACETAMINOPHEN MOUSE
Study: GSE169155
